Organism: Homo sapiens
Source: Enrichr library LINCS L1000 Chem Pert
Set type: genes differentially expressed after treatment with a drug or compound
Resource: https://clue.io/

Up-regulated or higher (46):
ZFP36 HOXC6 MX1 OSR2 MYBPC1 MYBL1 NQO1 NLRP2 ATF3 TFAP2C TOB1 CEP15 GADD45A EDN1 HMGB2 ACSL1 GPNMB GRB7 LGALS1 CA12 ENC1 SPAG4 KIF20A CDKN1B ARID5B
MAGEA6 TMT1A IGFBP2 ELOVL2 WNT5A TNNT1 TFRC CRYBG1 MAGEA12 CD36 PCLO NEK2 MAN1A1 KIF18A NFKBIA CHN1 KIF14 TRIM2 EEF1A2 TSC22D3 ASPM

Down-regulated or lower (54):
- PI3 (peptidase inhibitor 3)
- FSTL1 (follistatin like 1)
- JAG1 (jagged canonical Notch ligand 1)
- ELK3 (ETS transcription factor ELK3)
- DDX3Y (DEAD-box helicase 3 Y-linked)
- GJA1 (gap junction protein alpha 1)
- EMP1 (epithelial membrane protein 1)
- GALNT1 (polypeptide N-acetylgalactosaminyltransferase 1)
- SFN (stratifin)
- BEX3 (brain expressed X-linked 3)
- CTBP1 (C-terminal binding protein 1)
- TFPI (tissue factor pathway inhibitor)
- CEACAM5 (CEA cell adhesion molecule 5)
- MYCN (MYCN proto-oncogene, bHLH transcription factor)
- PBX1 (PBX homeobox 1)
- ERG (ETS transcription factor ERG)
- INHBB (inhibin subunit beta B)
- CXCL1 (C-X-C motif chemokine ligand 1)
- SLC26A2 (solute carrier family 26 member 2)
- CD9 (CD9 molecule)
- SERPINB3 (serpin family B member 3)
- HLA-DQB1 (major histocompatibility complex, class II, DQ beta 1)
- COL6A1 (collagen type VI alpha 1 chain)
- S100A2 (S100 calcium binding protein A2)
- CP (ceruloplasmin)
- ZMIZ1 (zinc finger MIZ-type containing 1)
- TSPAN8 (tetraspanin 8)
- IGHMBP2 (immunoglobulin mu DNA binding protein 2)
- COL3A1 (collagen type III alpha 1 chain)
- PODXL (podocalyxin like)
- OBSL1 (obscurin like cytoskeletal adaptor 1)
- GUCY1A1 (guanylate cyclase 1 soluble subunit alpha 1)
- COL1A2 (collagen type I alpha 2 chain)
- RBP4 (retinol binding protein 4)
- YTHDF1 (YTH N6-methyladenosine RNA binding protein F1)
- GPX3 (glutathione peroxidase 3)
- IGKV1-5 (immunoglobulin kappa variable 1-5)
- CREB1 (cAMP responsive element binding protein 1)
- IGFBP7 (insulin like growth factor binding protein 7)
- IDO1 (indoleamine 2,3-dioxygenase 1)
- HAS2 (hyaluronan synthase 2)
- FN1 (fibronectin 1)
- KRT5 (keratin 5)
- IGHM (immunoglobulin heavy constant mu)
- NRIP1 (nuclear receptor interacting protein 1)
- IGFBP1 (insulin like growth factor binding protein 1)
- CX3CR1 (C-X3-C motif chemokine receptor 1)
- RGS5 (regulator of G protein signaling 5)
- OLFML2A (olfactomedin like 2A)
- ZFP36L1 (ZFP36 like 1 zinc finger CCCH-type)
- KDM5D (lysine demethylase 5D)
- HPGD (15-hydroxyprostaglandin dehydrogenase)
- CDC25A (cell division cycle 25A)
- MSH6 (mutS homolog 6)

Set: LJP005 SKBR3 3H-NVP-BEZ235-10
